# CPC015 MCF7 6H-homosalate-10.0

Organism: Homo sapiens
Source: Enrichr library LINCS L1000 Chem Pert
Set type: genes differentially expressed after treatment with a drug or compound
Resource: https://clue.io/

Up-regulated or higher (10):
- AHCYL2 (adenosylhomocysteinase like 2)
- AOAH (acyloxyacyl hydrolase)
- ATP6V0C (ATPase H+ transporting V0 subunit c)
- C5 (complement C5)
- CASP6 (caspase 6)
- CROCC (ciliary rootlet coiled-coil, rootletin)
- KLK8 (kallikrein related peptidase 8)
- LRPAP1 (LDL receptor related protein associated protein 1)
- SLC38A6 (solute carrier family 38 member 6)
- SRGN (serglycin)

Down-regulated or lower (10):
- ATAD2 (ATPase family AAA domain containing 2)
- NRG1 (neuregulin 1)
- VAV3 (vav guanine nucleotide exchange factor 3)
- EZH2 (enhancer of zeste 2 polycomb repressive complex 2 subunit)
- WNT7A (Wnt family member 7A)
- ASAP2 (ArfGAP with SH3 domain, ankyrin repeat and PH domain 2)
- IPO13 (importin 13)
- WSB2 (WD repeat and SOCS box containing 2)
- CYLD (CYLD lysine 63 deubiquitinase)
- HMOX1 (heme oxygenase 1)
